# GSE89018_6_v_14_cry2_mouse

Organism: Mus musculus (genes given as human orthologs)
Source: Harmonizome dataset RummaGEO Gene Perturbation Signatures
Set type: gene perturbation
Association: gene-gene perturbation associations by differential expression of genes across RNA-seq samples from NCBI GEO
Measurement: gene expression by RNA-seq

r143 wildtype mouse embryonic fibroblast hours dexamethasone 12 vs r143 cry2 knockout mouse embryonic fibroblast hours dexamethasone (RummaGEO, )

Increased expression (1358):
CSTF2, PYGO1, LRP2, TRERF1, KIAA1217, CROT, ZFP41, METTL14, PCNT, CCL17, CSRNP2, PTPN13, TIMELESS, HAT1, CLMN, WDR62, AGRN, CACNA1A, SPNS3, PTK7, SIRAL2, KRT19, MAD1L1, MEAK7, HSPA2,
ZDHHC20, SET, HMGB3, CDK5RAP2, TADA2A, GPBAR1, BCL9, CD80, DDX1, TENM3, P2RX7, CMKLR2, NUP50, THBD, CALHM5, GINS2, FGF18, CDH11, RRM2, SUV39H1, PDE5A, EVC, GGTA1, HDAC1, IKZF2,
CLSTN1, SHCBP1, SYNE2, FTO, ID1, TRIM36, ASH2L, BLM, RGL3, DSPP, TIA1, MYO18A, IRS1, POPDC1, NCAPD3, VIT, EFCAB11, TNMD, CCHCR1, CDON, SHROOM4, EWSR1, ZDHHC15, AUTS2, EPHB4,
HNRNPU, EPB41L4A, FZD6, WNT11, ATL2, C2CD5, SLF2, GPRC5A, SLC43A1, ZNF184, RFC5, GBX2, HASPIN, SMARCD1, WDR6, PCYT1B, CCNI, CENPQ, CYP1B1, ARHGAP36, SEC16B, NUCKS1, PITRM1, SRSF3, XRCC6,
EXT1, SEMA3C, SNRPA1, EZH2, DPY19L1, GEN1, ZNF496, RBM10, PPP1R9A, IQGAP3, XNDC1N, RAI14, CHEK1, CTDSPL2, POLD3, MAPK4, AP2M1, CARD10, NASP, RBBP4, SNRNP40, SHANK3, SPC25, RBM20, CAD,
H1-10, OIP5, CEMIP, EML4, CSNK1E, ADAMTS5, CYRIA, HUNK, KIF18B, SLC25A13, PLEKHF1, NUF2, ZRANB3, PARP1, LSM5, KIF22, ASF1B, HSP90AA1, WDR90, DHFR, CEP162, FGF7, HNRNPA0, FANCD2, MYOCD,
PERP, WDR82, HAUS5, ERCC6L, RCC1, TUBGCP2, SPNS2, FBLN1, PXDN, BRCA1, TRRAP, NOL4L, LIN9, PRIM2, HAUS6, CNKSR3, NEIL3, ZNF365, CDC123, SACK1D, COL19A1, TWSG1, KIF18A, SMIM3, CKS1B,
SMO, FUBP1, KDM1A, TMED1, RPS6KA5, CTNND1, RPA1, FAM107B, IGFBP2, ST6GAL1, DYNC1I1, PTPN14, SLC38A2, PRR33, BMP4, CRMP1, TTF2, DGLUCY, TEAD2, MPG, POLR2A, GJA1, SRRM2, TMEM109, CENPK,
ACP6, RASL11A, PLK4, FOXM1, CEP112, PSMC3IP, SNAI2, KNTC1, ANP32E, PFAS, SUB1, TACC3, DCHS1, PIMREG, MCM5, ESPL1, NOP56, KIF2C, TCF20, PHF6, GAB1, MEGF9, KIF14, ACKR3, STMN2,
GYPC, SERPINE2, FBXL5, KIAA1549, USP54, B3GNT5, EHD4, PCDHB14, HIRIP3, TNKS, STIL, CBX1, BORA, HROB, RANBP17, NUSAP1, INTS7, MDH1, ADORA1, TROAP, LSM6, AMER1, BST1, CTHRC1, WWC1,
MARCKSL1, GLUL, LRRCC1, BEND5, TRMT9B, HYLS1, CEP131, E2F1, PSCA, H1-2, TTI1, MBTPS1, RFC3, ZNF354C, DZIP1, GTF2IRD1, CENPU, ZNF618, FDFT1, PITX2, C1QL1, ACTL6A, TMEM44, FANCA, GLYR1,
EPN3, DDX11, IDH1, BAIAP2L2, GINS3, BBX, SUV39H2, THSD4, SLC12A2, HMGN1, NSMCE4A, DENND5B, DAB2, SKA1, ARMC10, NCAPD2, PHC1, CYBRD1, EIF4B, ANAPC1, PHYHIP, PMF1, NUP205, NFYB, CNOT1,
PCLAF, ALMS1, MCM10, LDLRAD3, SLC39A10, CERCAM, INTS12, SIM2, GTF2I, LGALS9, PYGB, PRR11, MSANTD2, PRPS2, MRPS6, EGFR, DDIAS, CIT, ANKH, AGGF1, WDR35, CELSR2, HS6ST1, SUZ12, TUBG1,
GPR39, PTX3, DENND1A, PDZD4, RYR3, UBTF, PDE3B, SPATS2, KAZN, GOLM2, VCAN, DDAH2, HNRNPM, PRMT1, NSL1, POLA1, ALG10, HTATSF1, CCNB1, POLH, PLPP3, BNIP3L, CDC45, SHMT1, JAG1,
ALKBH8, PRC1, LDHB, H3C13, ROBO2, CCDC50, MYG1, PAXBP1, H2AZ2, SRL, MELK, GRB10, GPR153, FADS1, OGN, SMARCA4, ITPRIPL1, PLXNB1, TMED4, PTMA, REST, ATAD2, ZIC1, CYP39A1, TP53INP1,
ATRX, TCERG1, TANC2, AHR, ASPNAT, COL4A6, WNT5B, GATA6, LSM4, ZBTB7C, PRPF19, FAM124A, SUCLG2, TSC22D1, SLC6A17, RNF122, ACACA, ANKS1B, PLXDC2, RGS4, CENPP, CX3CL1, FKBP4, PRKCD, CPAP,
SLC39A8, BAZ1B, SCARA3, NOLC1, RNF130, SNRPD1, DAPK1, ALDH7A1, KIAA1755, AMER2, PASK, EME1, HJURP, TAF1, COL4A3, PRDM16, CDC23, IGFBP4, RFFL, CBX5, NEK2, TBC1D16, NT5DC2, KIF15, AURKA,
NT5C2, REEP1, UBE2E3, ALYREF, GJA4, CUL7, MYO18B, UBASH3B, DPYSL4, KPNA2, POLD1, SAAL1, ATP11C, ADSL, FGFR1, ANO5, SULF2, TMEM98, COTL1, SLC5A3, MCM3, PAX8, AHCY, GXYLT2, ZNF326,
RAD54B, ST13, BRD8, LSM8, ANO6, CYLD, H2AC25, ST8SIA2, ADGRG1, EIF3H, TMEM131L, RAD51AP1, XYLT1, PTPRS, DNAJC9, NUP107, PRPF8, STC2, XPO1, TOPBP1, WNK4, GJB2, MEGF6, CACNA1G, FMR1,
RBMX2, SIAE, RRM1, RAD50, ELMOD2, PRIM1, DDX52, RETREG1, TMEM151B, NSMCE2, LBR, ANK3, FAM111A, TUBGCP3, COL8A2, YBX1, PITPNC1, ADAMTS4, SOX6, NOTCH1, CENPA, NEXMIF, HNRNPA2B1, DEPDC1, RNF43,
DCTD, ADH7, ECT2, NIPBL, MYEF2, RNF157, PREX1, USP11, SLC7A11, LMNB1, ORC1, CTPS1, VSIG2, DHX38, ROBO1, CCP110, XRN2, CCNE1, TAF2, NSMAF, ARMCX4, DCLK1, BARD1, FST, CHST2,
SENP1, AQR, MPHOSPH9, LRRC40, HPF1, DUSP9, SMCHD1, TUBGCP6, FOXC2, ANO3, ZFP36L2, RFC2, GNG10, FOXA1, EPB41, RIMS1, SART3, DCTPP1, AMOT, CBFB, DONSON, ITPKB, LACC1, LIMCH1, MAMLD1,
SLC22A23, ABCA9, ZNF518B, SRRM1, BZW2, DNA2, PWWP2A, FNDC1, KLF4, KIF20A, NT5C3B, MNS1, HMMR, SMC5, ORC6, SEC14L1, CENPM, CDC26, KIAA1671, TMEM267, SLC7A2, CAMK4, CEP128, LRP8, CDH3,
EIF3L, BUB3, CCNJL, ZBTB8B, TICRR, SPDL1, NCBP1, TNNI1, CNTRL, HNRNPC, ANLN, CDC5L, SIRPA, CDCA2, ARID1A, RIPK4, HP1BP3, SLTM, TMEM132A, IL23R, ST6GALNAC2, ATRNL1, AIF1L, BICC1, DKK3,
EXO1, CEP57L1, TCOF1, ILF2, NRGN, SLCO4A1, COL2A1, IPO11, TUBA1B, TNFAIP3, PALD1, ROR2, H3-3A, DDX39B, PPIL1, PBRM1, ZIC2, NCAPG2, WDFY3, CHTF18, ZWILCH, UNK, SYT1, RASL12, NMRAL1,
PIK3R3, FADS2, SKAP2, TANGO6, TRIP13, PDPR, RBM12, TP53I11, RCC2, LIMD2, KLHL23, SOBP, POLE2, CCNA2, PDS5B, DENND3, PKMYT1, FIGNL1, ZNF740, SCRN2, KCTD12, POFUT3, RDH11, TMEM245, CDKN1B,
PTGIS, ARHGAP24, PCM1, CPNE1, GPX7, CTNND2, YEATS2, MTBP, RANGAP1, N4BP3, NUBP1, RFC1, FANCB, DEPDC5, H2AZ1, HNRNPR, TFDP1, NAP1L4, MASTL, PPP2R3A, NUP188, CTC1, KDM2B, CENPS, NUP133,
PAG1, CENPH, ENY2, NKD1, CAND2, PAK4, CP, UBR1, SNN, HAUS3, PRIMPOL, GAS1, RCAN2, RPL30, BRCA2, TMEM132E, FBF1, ZNF704, TMTC4, ARHGAP42, KIF23, WSCD2, HACD3, HSPA12B, APOLD1,
PCSK9, GSE1, HACD4, SLC38A4, ARSI, OBI1, CCDC34, GSTCD, FAM43A, CKAP2, FOXD1, APOBEC3H, HSPB2, FANCI, MYCN, PROS1, ELFN1, PHACTR2, SLBP, PIDD1, SRSF1, SH3BGR, ERI1, ANTXR1, HAUS4,
WDHD1, SEPTIN6, ARHGDIB, RESF1, SNAP91, CALCOCO1, SPP1, SNRNP200, USP37, GINS1, PSIP1, SMARCE1, NAA10, ARNT2, MEIS2, PHF14, ADAM10, SPIDR, RANBP1, ELOVL6, EBF2, H2AC19, ANGPT2, JAK3, TRPS1,
SGO1, PATJ, CBX6, BCL7A, AK5, CDC6, MEF2C, MCM6, ARHGEF16, RASSF5, BCL3, DCAKD, NUDT1, FGFR3, ILF3, CLSPN, XRCC2, SF3B3, H1-4, CENPL, CACNA1H, SKP2, DTL, TCAF1, S1PR1,
MEST, NLRC3, ALG6, CHLSN, KIF11, CHAF1B, TBC1D31, SEMA3E, SAXO6, GPC3, RFWD3, RTF1, ZIC5, CBX3, DIAPH3, CYSLTR1, PMS1, HMGB2, HIVEP3, TET1, TPX2, BCL7C, DSN1, ACSL3, CDKN2C,
DDX20, FOXN3, CEP43, ERLIN2, STARD9, FANCM, PDLIM4, EYA4, H3C1, EIF2AK2, MAP3K20, PLK2, TTYH3, NONO, SMPD4, FAT4, MATCAP1, EXOC4, BRIP1, NPR3, PSD4, FLRT3, RIF1, H1-1, DEK,
EYA1, SRSF4, KCNK10, PHF5A, ARHGAP19, ARID2, CXXC5, BIRC5, RICTOR, CFTR, CRACD, ZC3H7B, NUP155, FNBP1L, SF3A3, USP1, USP49, DLC1, PDLIM3, PRRG1, TINF2, FASN, TMEM64, CDK1, LIG1,
EFNA5, MCM2, SORCS2, PDGFB, CXADR, MAP3K4, XKR5, SLC20A2, TOP2A, CEP295, DHCR7, PKDCC, AFF3, CMTM7, UHRF1, MVD, RTTN, NPAT, BUB1, EZR, PDE10A, ITGB3, ARLN, SSBP3, H2AC20,
SPAG5, ZNF367, GAS2L3, HERC6, ARHGAP32, SPC24, ARRDC3, SETX, POLR3K, SDC1, BDKRB2, GRHL3, PUF60, SMC2, DROSHA, MMS22L, CHAF1A, PCBP2, TCF3, MFAP2, PBK, SAE1, MYO1B, DTX4, CTCF,
CDC25B, RHNO1, TGIF2, DLX1, RPL8, TNRC6B, CDK4, CDKN2AIP, EXOSC2, APCDD1, C6orf132, STMN1, AURKB, DIP2B, GMNN, METTL9, CSE1L, RACGAP1, TASP1, FLT1, HNRNPF, OSBPL3, CPSF1, NCAPH, PHGDH,
ERI2, SH3BP5, ADAMTS7, TFAP2A, ZGRF1, RAD18, PARD3, PTPRD, NCAPH2, RTEL1, DUT, DNMT1, MOV10, SOX11, CNTROB, RASA3, CRABP2, INCENP, HNRNPUL1, DEPDC1B, MYBL2, PDGFD, CNTLN, PCDHB15, POPDC3,
SMTN, GPSM2, CKS2, NIPAL4, PHF21B, ADD3, NUP160, SIVA1, PLPBP, MCM7, MSH6, TCEAL3, BUB1B, FNDC4, TRIM28, L3MBTL2, DSCC1, SUPT16H, FOXQ1, ASXL3, PLAC8, NDC80, MTHFD1, CCDC18, CENPF,
ME2, PTPRE, PLEKHH2, CDS1, MCM4, SORT1, ATAD5, RBBP8, GPER1, PDPN, PIK3C2B, PRKDC, ZNF221, ARAP2, ACSF2, NPNT, DRD4, FYB1, F2RL1, LMO7, POLDIP3, VRK1, EFCAB3, GCHFR, MAD2L1,
TSPAN12, KANSL2, ITIH2, ADGRA3, POLA2, NOL6, CEP152, CTNNAL1, SLC1A1, LRFN1, PPHLN1, SRBD1, ADGRA2, CDCA8, CCDC14, CASP3, RAD21, SMARCA5, SLC38A1, ARHGEF39, DLGAP5, RNF168, ZMYND8, RPA3, CEP55,
PCDH7, ADAMTS9, NOG, SH2D4A, HMGXB4, DUSP14, CDC20, E2F7, TIAM1, RGS17, ACTG2, MAP3K9, U2SURP, SMC4, NFKB1, DACH1, LHFPL2, GINS4, RECQL4, H1-0, KHSRP, SIPA1L1, TFRC, SLF1, CKAP2L,
PNMA8B, SCAF11, ZNF703, CHEK2, BAALC, RIMS2, MARCKS, DOCK11, PAPSS1, INTS10, RBM15, NFAT5, GLRX, PRICKLE1, RPS7, TIPIN, OPN4, GPRC5B, CUL4B, JPT2, VANGL2, TP53BP1, VASH2, PSRC1, NUP93,
SCUBE3, TK1, ASPH, SPNS1, MYBL1, MEOX1, CDH17, DHX9, WNT16, DMRTA2, IFRD2, NCAPG, PGPEP1, CCND2, SNTB2, KAT6A, FAM3C, ANO8, CBR1, ITGA3, DBF4, EEF1A1, LHX9, BCL2, G3BP1,
SMC3, KNL1, MBOAT2, WBP11, SMARCC1, GRK3, PKN3, TFCP2L1, CEP192, DCK, IFIT2, H2AX, COL4A5, DCLK3, SHROOM2, PLK1, LARP7, LPIN1, GPRC5C, TRIM37, TEDC1, UBALD2, UNC13C, CAMK2A, TRIM59,
GTF3A, HDAC6, TMPO, PHLDB1, PCP4L1, GJD3, FGFR2, COL7A1, RPS4X, PCNA, BLMH, TCF19, FBXO5, GLIS3, POLQ, MDC1, CDC25C, DAZAP2, MRE11, MACROH2A2, TSPOAP1, CDCA3, CKAP5, TSPAN18, TJP1,
RFC4, ZC3HAV1, SBK1, PRR5, G2E3, SNTG1, NKX6-1, SATB1, TTC3, PRKCI, ZNF395, FNDC10, ZIC4, RASSF2, FBN2, HNRNPAB, JUND, CASP8AP2, RPA2, TTC23, LHFPL1, SRSF7, HEG1, NIPSNAP1, AAAS,
LAD1, ZCCHC18, MEX3B, NREP, FEN1, TBC1D9, PTPRZ1, KARS1, MOB3B, SYT11, CPN1, MPST, RASGRP3, SINHCAF, TARS3, KIF4A, SP1, CASP2, GRAMD4, TMOD2, GAP43, MME, MSH2, CENPN, SKA3,
ARHGAP11A, C4orf46, IMPA2, DENND2B, GDF15, SELENOH, PKP4, CLCN5, CCNB2, ASPM, TRA2B, NFIB, EFTUD2, NSD2, SGO2, SETBP1, DCPS, N4BP2, LLGL1, TYMS, COL6A1, CCNF, SMC1A, NCALD, TONSL,
HSPA1A, EPHB6, PHF20L1, RGMA, UMPS, CENPE, UBE2C, PARPBP, H1-5, SQLE, DOK5, DOCK1, PLSCR2, CASP7, MMP15, LY75, MIS18BP1, MEX3A, SLC25A10, MTF2, KAT2A, CDCA5, SRSF2, FUS, PTCHD4,
RTN1, CIP2A, NETO2, SCX, OGA, ATM, H3-3B, EDA2R, SYNE3, PLCG1, CNOT6, DARS2, AKR1B1, KIAA0586, PSMG1, NRG1, NSG1, RAD54L, ITGB8, ADAMTSL1, CMKLR1, TSHZ2, HMGB1, TPST1, PID1,
PLAT, FZD3, HELLS, PSD3, ARHGAP28, RASGEF1B, RNASEH2B, MGAT4A, RPS6KA1, ESCO2, RFX7, PKP2, CCNE2, TP53, ITSN1, E2F8, STXBP6, PPIH, ADGRL1, RAD51, LRRC17, C2CD3, KIF20B, ADGRB2, PAXIP1,
RAB27A, RBM38, MIS18A, CARNS1, TTK, MXD3, HNRNPA1, REXO5, RBL1, GLI3, MKI67, AGAP1, MAP3K14, STOML2, NDC1, SLC43A3, LSP1, ZMYM3, HMGN2, FAM13C, SREBF2, TAF1D, MVB12B, CKB, STARD4,
PRKD3, CENPI, ABCB7, MROH2A, RDH10, FBXO7, TFPI, COL4A4, H2AC4, SLC12A7, ARHGAP6, GTSE1, PFKM, ARHGAP18, SYT8, FEM1C, KNSTRN, SEPHS1, POLE, SCRIB, WRN, KHDRBS1, OBSL1, ZNF22, TOP3A,
SF1, IDH2, SSRP1, CDC16, NYNRIN, HCFC1, SVEP1, CACNA1C

Decreased expression (1369):
ABCA5, ABCC1, ABHD17A, ABI1, ABLIM3, ABRACL, ACAN, ACOX1, ACTA1, ACTA2, ACTG1, ACTN4, ACTR2, ACTR3, ADAM12, ADAM19, ADAMTS10, ADAMTS12, ADAMTS2, ADAMTSL4, ADAP2, ADCY1, ADCY2, ADCY4, ADCY5,
ADCYAP1R1, ADGRE5, ADIPOR1, ADM, ADM2, ADORA2B, ADPGK, ADRA2A, AEBP1, AFAP1, AGPAT3, AIDA, AK4, AKAP6, AKIRIN1, AKT2, ALCAM, ALDH18A1, ALDH1L2, ALDH6A1, ALS2CL, AMOTL1, ANG, ANGPT4, ANK2,
ANKRD12, ANKRD13A, ANKRD27, ANKRD37, ANKRD44, ANKRD52, ANO10, ANXA1, ANXA11, ANXA2, ANXA3, ANXA4, ANXA5, ANXA7, AOC3, AP1S2, AP2A2, AP2B1, AP3D1, AP3S1, APBB1IP, APBB2, APH1A, APOBR, AQP1,
ARF1, ARF4, ARFGEF1, ARFGEF2, ARHGAP10, ARHGAP22, ARHGAP23, ARHGAP31, ARHGDIA, ARHGEF12, ARHGEF37, ARHGEF5, ARID3A, ARID5B, ARIH1, ARL1, ARL5A, ARL6IP5, ARL8A, ARPC2, ARPC4, ARPC5, ARRDC1, ASAH1, ASB1,
ASCC2, ASCC3, ASNS, ASPN, ATE1, ATF5, ATF6, ATG12, ATG4B, ATG9A, ATOSB, ATP10A, ATP13A3, ATP2A3, ATP5F1B, ATP6AP1, ATP6V0B, ATP6V0C, ATP6V0D1, ATP6V1B2, ATP6V1D, ATP6V1E1, ATP6V1G1, ATP6V1H, ATP8B2,
ATRN, AUP1, AVPR1A, AXL, B3GALNT1, B3GALNT2, B4GALT1, BACE1, BAZ2A, BCAM, BCAR1, BCAT1, BCL2L1, BCL2L2, BCL7B, BCL9L, BCOR, BEST3, BEX3, BGN, BICD2, BID, BLCAP, BLTP3B, BMP1,
BMP8B, BMPER, BMPR2, BRI3, BROX, BSG, BTBD10, BZW1, C11orf24, C18orf32, C18orf54, C19orf25, C1GALT1, C1QTNF5, C5orf15, CAB39, CABIN1, CACNA2D1, CACNG7, CACUL1, CADM4, CALCRL, CALM1, CALM2, CALM3,
CALU, CAMK2D, CAMKK1, CAMSAP2, CAP1, CAPN2, CAPNS1, CAPZB, CARS1, CASQ2, CAST, CAV1, CAVIN1, CAVIN3, CBARP, CBLB, CCDC149, CCDC6, CCDC80, CCDC88C, CCN2, CCN4, CCN5, CD164, CD248,
CD63, CD9, CDC42, CDC42BPA, CDC50A, CDH6, CDIPT, CDK14, CDK18, CDK2AP2, CDK5R1, CDK6, CDKL2, CDKN1C, CDKN2B, CDS2, CEBPD, CELF2, CEMIP2, CEP170B, CERS2, CERS4, CFAP157, CFL1, CFLAR,
CGREF1, CHD9, CHMP3, CHP1, CHPF, CHPF2, CHST11, CHST12, CHST3, CHSY1, CKAP4, CLEC14A, CLIC4, CLOCK, CLPTM1L, CLTB, CLTC, CNIH1, CNN2, CNOT12, CNPPD1, CNRIP1, CNST, COBLL1, COL10A1,
COL12A1, COL14A1, COL15A1, COL1A1, COL1A2, COL3A1, COL4A1, COL4A2, COL5A1, COL5A2, COL5A3, COL6A3, COPA, COPZ2, CORO6, COX4I2, COX8A, COXFA4L2, CPA6, CPEB1, CPEB2, CPEB4, CPT1A, CREB3, CREB3L1,
CREB3L2, CREBL2, CREBRF, CRIM1, CRIP1, CRIP2, CRK, CRTAP, CRY1, CRY2, CRYBG3, CSF1, CSNK1G1, CSPG4, CSRP1, CSRP2, CSTB, CTDSP2, CTH, CTNNA1, CTSD, CTSH, CTSL, CTXND1, CUEDC1,
CUX1, CYB5R1, CYBC1, CYP20A1, CYP27B1, CYSTM1, CYTH3, DACT3, DAG1, DAP, DBNDD2, DCAF11, DCAF6, DCBLD2, DCTN2, DCUN1D3, DDIT3, DDR2, DEGS1, DES, DESI2, DIAPH2, DISP1, DLG1, DLG4,
DLG5, DMPK, DMXL2, DNAAF9, DNAJA4, DNAJB14, DNAJB9, DNAJC10, DNAJC3, DNM2, DNPEP, DOCK9, DOK1, DOP1B, DPEP1, DPYSL3, DSE, DST, DSTN, DSTYK, DUSP3, DUSP4, DUSP7, DVL1, DYNC1LI1,
DYNLL1, DYNLL2, DYNLT3, DYSF, E2F6, EBF1, EBF4, ECE1, ECM1, EDEM1, EDEM3, EEA1, EEF2K, EFEMP1, EFEMP2, EFHD2, EFNB1, EHD1, EHD2, EHD3, EIF3J, EIF4G3, ELOA, ELOVL1, EMC7,
EML1, EML2, EMP1, EMP2, EN1, ENAH, ENDOD1, ENG, ENO3, ENPP5, ENTREP3, EPB41L1, EPB41L2, EPB41L3, EPHA2, EPHA3, EPHB3, EPS8, EPS8L2, ERCC1, ERLN, ERN1, ERO1A, ESD, ESRP2,
ESYT1, ESYT2, ETS1, EXOC5, EXTL3, F11R, FABP4, FADS3, FAF1, FAH, FAM117B, FAM13B, FAM20B, FAM219A, FAM32A, FAM3A, FAM8A1, FARSB, FBLIM1, FBLN2, FBLN5, FBN1, FBXO28, FBXW8, FERMT2,
FEZ1, FEZ2, FGF2, FHL2, FHL5, FIBIN, FITM2, FJX1, FKBP10, FKBP14, FKBP9, FLII, FLNB, FLNC, FMO3, FMOD, FN1, FNDC3B, FOXF1, FOXL1, FOXS1, FPGT, FRK, FRS2, FSCN1,
FSTL3, FTH1, FTL, FUCA2, FURIN, FYN, FZD7, GAB2, GABARAP, GADD45G, GALNT1, GALNT16, GALNT2, GALNT3, GALT, GARRE1, GARS1, GAS7, GATA2, GATA3, GBA1, GDAP2, GFPT1, GHITM, GHRL,
GINM1, GIPC2, GIT1, GJA3, GLS, GMFB, GNA11, GNAI2, GNAQ, GNB1, GNE, GNG12, GNG2, GNS, GOLIM4, GOPC, GORASP2, GOT1, GPC4, GPNMB, GPR176, GPX3, GPX8, GRB14, GREM2,
GSTO1, GULP1, HACL2, HAVCR2, HCK, HDAC4, HDLBP, HDX, HEATR5A, HECW1, HERPUD1, HERPUD2, HHIPL1, HIC1, HID1, HIGD2A, HIP1, HIPK1, HIPK2, HIPK3, HIVEP1, HK1, HM13, HMBOX1, HMGA1,
HMGA2, HMOX1, HOXA7, HOXB9, HOXC4, HOXC5, HOXC6, HOXC8, HOXC9, HOXD8, HS2ST1, HSPA12A, HSPA5, HSPA8, HSPB1, HSPB7, HSPB8, HTR1B, HTR2A, HYCC2, IARS2, ICA1L, IDUA, IFI27L2, IFNGR2,
IFT20, IGF1R, IGFBP6, IGFBP7, IGSF11, IKBKG, IL17RA, IL2RG, IL36R, ILK, IMPACT, IMPDH1, INPP5A, IPO13, IPO5, IPO7, IQGAP1, IQSEC2, IRAK2, IRS2, IRX2, ISCU, ISLR, ITGA11, ITGA5,
ITGA7, ITGA8, ITGA9, ITGAV, ITGB1, ITGB1BP1, ITGBL1, ITM2B, ITM2C, ITPR3, ITPRID2, ITPRIP, ITPRIPL2, ITSN2, JADE1, JAM2, JCAD, KALRN, KANK1, KCNAB1, KCNF1, KCNJ15, KCTD10, KDELR1, KDELR3,
KDM5B, KIAA2013, KIF1A, KIF1C, KIF21B, KIF5B, KIF5C, KLF15, KLF9, KLHL28, KLHL30, KLHL7, KLRG2, KRCC1, KRT7, LAMA5, LAMB1, LAMC1, LAMP1, LAMP2, LARGE1, LARP1, LASP1, LATS1, LAYN,
LCLAT1, LGALS3, LGALSL, LIMK1, LIMS1, LIMS2, LMAN2, LMBRD1, LMNA, LNPEP, LOX, LOXL1, LOXL3, LOXL4, LPAR1, LPCAT3, LPP, LRATD2, LRIG1, LRIG3, LRP1, LRP10, LRP5, LRRC27, LRRC32,
LRRC4C, LRRC58, LRRC7, LRRC8C, LRRFIP1, LTBP1, LTBP3, LUZP1, LXN, LYST, MAEA, MAN2A2, MAN2B2, MANF, MAOB, MAP1A, MAP2K2, MAP3K10, MAP3K5, MAP3K6, MAP4, MAP4K3, MAP4K4, MAP6, MAP7D1,
MAP7D2, MAPK1, MAPK13, MAPKAPK3, MARCHF2, MARCHF8, MARK1, MARK4, MARVELD1, MASP1, MAX, MBD2, MBNL1, MBNL2, MCAM, MCFD2, MCUB, ME1, MECOM, MED13L, MEF2A, MEF2D, MERTK, MFAP3L, MFAP5,
MFN2, MGAT2, MGAT5, MGRN1, MGST3, MIA3, MICAL1, MICAL2, MICU3, MID2, MINDY2, MINDY3, MLF2, MLLT11, MLLT3, MLPH, MMP14, MMP23B, MOB1A, MOB3A, MOGAT2, MON2, MPP1, MPP7, MRC2,
MROH1, MSRB3, MTHFR, MTMR6, MTNR1B, MUSTN1, MVP, MXD4, MYADM, MYL6, MYL9, MYLK, MYO10, MYO1C, MYO1D, MYO1E, MYOF, MYOM1, NAB2, NABP1, NARF, NARS1, NBEAL1, NBL1, NCOA4,
NCS1, NDEL1, NDFIP1, NDFIP2, NDN, NDRG4, NEB, NECTIN1, NECTIN2, NECTIN3, NEDD9, NEK7, NEK9, NENF, NEO1, NFATC1, NFE2L1, NFE2L2, NGF, NHLRC3, NHS, NIBAN1, NIBAN2, NID1, NID2,
NKIRAS2, NKX3-2, NMUR1, NNMT, NOTCH3, NOTCH4, NOX4, NPC2, NPTN, NR2F2, NR3C1, NRBF2, NRIP3, NRN1, NRP1, NT5DC3, NUAK1, NUCB2, NUDT4, NUPR1, NUS1, NUTF2, NXPH3, NXPH4, OAF,
OLFML2B, ORAI2, ORMDL2, ORMDL3, OSBPL5, OSTF1, P2RX1, P2RX4, P2RY2, P3H1, P3H3, P4HA1, P4HA2, P4HA3, P4HB, PACS2, PACSIN2, PAK1, PAK3, PALLD, PAPPA, PAPSS2, PAQR8, PARP3, PARP8,
PAX1, PBX1, PBXIP1, PCDH1, PCDH11X, PCDH18, PCGF5, PCMT1, PCOLCE, PDCD6IP, PDE3A, PDGFA, PDGFC, PDGFRB, PDHA1, PDK4, PDLIM1, PDLIM2, PDRG1, PEA15, PEAK1, PEAR1, PEDS1, PELI2, PER2,
PFKFB2, PFKP, PGM5, PHF8, PHLDB2, PI15, PIK3C2A, PIK3R1, PIP4K2B, PITPNA, PITPNM2, PKD1, PLA2G15, PLA2R1, PLAC9, PLAU, PLCXD2, PLD3, PLEK, PLEKHA1, PLEKHB2, PLEKHG1, PLEKHH3, PLEKHJ1, PLEKHO2,
PLOD1, PLOD2, PLPP1, PLS3, PLXNA1, PMAIP1, PMEPA1, PMP22, PNP, POFUT2, PON3, POR, POSTN, POU3F4, PPFIA1, PPM1E, PPME1, PPP1R13L, PPP1R14A, PPP1R18, PPP1R3E, PPP3R1, PRAG1, PRDX5, PRELP,
PREX2, PRKAB2, PRKACB, PRKAG2, PRKAR1B, PRKAR2A, PRKCSH, PRKX, PRR5L, PRRC1, PRSS23, PRUNE2, PSAP, PSMB5, PSMD5, PSMD8, PSPC1, PTGFRN, PTGS1, PTH1R, PTK2B, PTN, PTPN11, PTPN12, PTPN21,
PTPRB, PTPRF, PTPRK, PTPRN, PTRH1, PTTG1IP, PURA, QSOX1, RAB10, RAB1A, RAB21, RAB31, RAB3GAP2, RAB3IP, RAB5B, RAB5IF, RAB7A, RAC1, RALB, RAMP1, RAP1B, RAP1GAP2, RAP2A, RAPH1, RARA,
RARRES1, RARRES2, RASA4, RASGRP1, RASL11B, RASSF1, RASSF3, RASSF6, RASSF8, RB1CC1, RBFOX1, RBMS1, RBMS3, RBPMS2, REEP3, RELCH, RELT, RER1, RET, RFLNB, RFTN1, RGL1, RGS16, RGS5, RHBDD1,
RHBDF1, RHEB, RHOA, RHOC, RHOJ, RIC8A, RILP, RIN1, RIOK3, RIPK3, RNASE4, RND1, RNF11, RNF128, RNF13, RNF141, RNF150, RNF41, RNF6, RNH1, RO60, ROCK2, ROR1, RPL29, RPL3,
RPL34, RPN1, RPS27A, RPS6KA2, RPS6KC1, RRAGC, RRAS, RSPO3, RTL3, RTN4, RTRAF, RUSC1, RUSC2, RXFP3, RXYLT1, S100A13, S100A16, S100A4, SACS, SAMD4A, SAMD8, SAR1A, SARAF, SASH1, SCAMP1,
SCAMP2, SCAMP4, SCAP, SCLY, SCRN1, SDC3, SDC4, SEC22B, SEC23A, SEC23B, SEC31A, SEL1L, SELENOF, SELENOM, SELENOS, SELP, SEMA3B, SEPTIN8, SEPTIN9, SERINC1, SERINC3, SERP1, SERPINE1, SERPINF1, SERPING1,
SESN2, SETD7, SFT2D2, SGCD, SGMS1, SGPL1, SH2B3, SH3BP4, SH3GL1, SH3GLB1, SH3KBP1, SH3RF1, SHISA5, SHMT2, SHROOM3, SIPA1L3, SIX4, SLC12A4, SLC15A2, SLC17A9, SLC18A1, SLC1A4, SLC25A22, SLC25A3, SLC25A37,
SLC26A1, SLC27A4, SLC2A10, SLC2A13, SLC30A1, SLC30A7, SLC30A9, SLC33A1, SLC35E4, SLC35F5, SLC38A10, SLC38A12, SLC39A14, SLC3A2, SLC41A2, SLC45A3, SLC48A1, SLC4A3, SLC6A6, SLC6A8, SLC7A3, SLC9A6, SLITRK5, SMAP1, SMARCD3,
SMIM14, SMIM15, SMOC1, SMOC2, SMPD1, SMPDL3A, SMURF2, SMYD2, SNAI1, SNAP23, SNAP29, SNCG, SND1, SNED1, SNRK, SNRPN, SNTA1, SNX1, SNX18, SNX2, SNX24, SNX3, SNX30, SNX9, SOAT1,
SOCS5, SORBS1, SORBS2, SOST, SPARC, SPCS1, SPECC1, SPEG, SPHK1, SPRED3, SPRING1, SPTBN1, SPTLC2, SQSTM1, SRC, SRI, SRP9, SRRM4, SSH1, SSH3, ST3GAL5, ST6GALNAC4, ST7L, STAM, STAT6,
STEAP2, STIM1, STING1, STK25, STK40, STON1, STX2, STX7, STXBP1, SULF1, SUN1, SUOX, SUPT20H, SURF4, SUSD2, SUSD5, SUSD6, SVIL, SYDE1, SYK, SYNC, SYNJ2, SYNPO2, SYNPO2L, TAB2,
TAGLN, TAGLN2, TAOK3, TATDN2, TBC1D20, TBC1D2B, TBC1D9B, TBCEL, TBX1, TBX20, TCEAL8, TCEAL9, TCN2, TCP11L1, TCTA, TDRD7, TEAD1, TET3, TEX14, TEX2, TEX264, TGFB2, TGFB3, TGM2, THAP2,
THBS1, THBS2, THRA, THY1, TIMM17A, TIMP1, TIMP2, TJAP1, TJP2, TLL1, TLN2, TLR5, TM4SF1, TMBIM1, TMCC2, TMCC3, TMED10, TMED3, TMED5, TMED9, TMEM115, TMEM119, TMEM120A, TMEM127, TMEM131,
TMEM151A, TMEM167B, TMEM168, TMEM170B, TMEM181, TMEM252, TMEM254, TMEM259, TMEM33, TMEM37, TMEM38A, TMEM38B, TMEM41B, TMEM63A, TMEM88, TMEM9B, TMPRSS7, TMTC1, TNC, TNFAIP2, TNFRSF11A, TNFRSF12A, TNFRSF1A, TNFRSF1B, TNK2,
TNNI3K, TNRC18, TNS1, TNS2, TNS3, TOM1L1, TOM1L2, TOR1AIP2, TOR3A, TOR4A, TOX4, TPM2, TPM4, TPRG1L, TPST2, TRABD2B, TRAF3IP2, TRAK2, TRAM2, TRAPPC4, TRAPPC8, TRIB3, TRIM16, TRIM35, TRIP12,
TRPV2, TSC22D2, TSC22D3, TSC22D4, TSKU, TSPAN2, TSPAN31, TTC39B, TTC7B, TTLL7, TUBB2A, TUBB3, TUBB6, TWIST2, TXNDC16, TXNDC17, TXNDC5, TXNIP, UAP1, UBE2F, UBE2G2, UBE2N, UBE2W, UBE4A, UBXN4,
UCHL1, UCK2, UHMK1, ULBP1, UNKL, USO1, USP25, USP32, USP48, UTRN, VAPA, VAPB, VASP, VCAM1, VCL, VEZF1, VGLL3, VIM, VLDLR, VPS13D, VPS26A, VPS53, VTI1B, WARS1, WASHC4,
WBP2, WDR1, WDR47, WIPI1, WLS, WNK1, WNT5A, WSB2, WWP1, WWP2, XIRP1, XK, XPOT, XPR1, YAP1, YKT6, YPEL5, YWHAB, YWHAG, ZBTB16, ZBTB38, ZBTB4, ZBTB46, ZBTB7A, ZBTB7B,
ZC2HC1A, ZDHHC14, ZDHHC2, ZDHHC5, ZDHHC9, ZEB2, ZFAND2A, ZFAND3, ZFC3H1, ZFHX4, ZFR, ZFYVE27, ZHX3, ZNF182, ZNF521, ZNRF2, ZSWIM6, ZSWIM8, ZZEF1

Study: GSE89018
Link: https://rummageo.com/term-search?q=GSE89018
